# GPR115 knockdown 96h HCC515

Organism: Homo sapiens
Source: Enrichr library L1000 Kinase and GPCR Perturbations
Set type: genes differentially expressed after knockdown, knockout, mutation or overexpression of the named gene
Resource: https://clue.io/

Up-regulated or higher (300):
ABCB6 ABCD2 ACTL7B ADAMTS2 ADISSP AGBL3 AGFG2 AKAP4 ALDOA AMELX AMPD2 ANGEL1 ANKRD6 AP4E1 ARHGEF15 ATF7 ATP5PD ATP9A ATPAF2 B3GNT1 BACE2 BBX CA5A CADM4 CADPS
CASP2 CAV3 CCDC144A CCDC57 CCDC7 CCIN CCL22 CCT8L2 CCZ1 CDC14B CDC42EP2 CDH20 CERNA1 CFAP70 CLDN17 CLOCK CLXN CMKLR2 CNNM3 COPE CPT2 CRCP CRYBA4 CTAGE1 CYLC2
CYRIB DDX27 DEF8 DIP2A DMC1 DNAJC24 DNM2 DOCK5 DUS2 DUSP26 DZIP1 ELK1 EMD EML3 EPHA4 EPHB6 EPPIN ERP44 ESRRB EVI5 EXOSC8 FAIM FAM106A FAM182B FAM53B
FAM66D FBXW12 FDXR FHL5 FLJ21369 FSCN2 FSCN3 FUT2 GAB1 GABRR2 GALR2 GAN GJA8 GLP1R GNL3LP1 GPATCH3 GPR143 GPR4 GPR45 GPRIN2 GSTT4 GTF2E2 GUCY1A2 H2BC5 HBBP1
HCAR3 HERC4 HEXA-AS1 HEYL HIGD1B HPS6 HRH3 HS3ST1 HSBP1 HSP90B1 HSPB1 HTR6 HYDIN ICA1 ID2 IL12RB1 IL33R ITSN1 IVNS1ABP KANSL1L KANSL3 KCNH4 KIF25-AS1 KLK10 KLK12
KLK13 KRT37 LARP7 LDAH LENEP LIAS LOC100507284 LOC1720 LYZL6 MAGEB4 MAGED2 MAGI1 MAML1 MAP2K5 MAP4K1 MCM3 ME1 MFSD11 MGST2 MIIP MRPL48 MRPS12 MTA1 MYH15 MYO7A
MZT2B NADSYN1 NCLN NKAPD1 NKIRAS2 NOP14 NPY2R NR2F6 NRCAM NSUN7 NTRK3 NUP214 OPCML OR2B2 OR2F2 OR2J2 OR7C2 OR7E19P OXLD1 PAFAH1B2 PCBD1 PCDHB12 PDE6G PEG10 PEMT
PEX12 PEX16 PGP PHAF1 PHKA1 PHLDA3 PHTF1 PIK3R3 PKM PLA2R1 PLCB2 PLCB3 PLIN3 PLTP PNPLA2 POLDIP2 POU3F3 POU3F4 PRB3 PRF1 PRKCH PRO2012 PRR11 PRR13 PRR34
PSORS1C2 RAB3IL1 RAMP2 RAP1GAP2 RARB RASA4 RASGRP2 RBM22 RCL1 RECK RNF8 RPH3AL RPL23AP32 RPL26 RPS6 RRM1 RTF2 S1PR1 S1PR2 SENP3 SGF29 SGPL1 SHCBP1L SHMT1 SKIL
SLC24A1 SLC27A5 SLC30A10 SLC35C1 SLC5A7 SLC66A3 SLC7A11 SMG5 SMG6 SMIM2 SMR3B SOX1 SPN SPO11 SPTLC2 SRSF1 ST14 STAG3L1 SUB1 SULT2B1 SYCE1L SYNGR2 SYT12 SYT2 TAAR3P
TAS2R7 TBC1D12 TBC1D8B TBC1D9B TBL1X TBX2 TBX4 TCF3 TGM4 THAP9 TLX1 TMBIM4 TMEM222 TMEM238L TMUB2 TNFSF12 TNNI2 TNNT2 TOP3A TP53 TPP2 TRADD TRBV10-2 TRIM38 TRIP6
TTTY2 TUBA8 TUBG2 UBL5 UBQLN4 UCP1 UCP2 ULK2 ULK4 UPK3A USH2A USO1 VAC14 VAX2 VPS9D1 XRCC4 ZIC4 ZNF157 ZNF253 ZNF410 ZNF446 ZNF471 ZNF721 ZNF821 ZSCAN2

Down-regulated or lower (300):
AAAS, AANAT, ABT1, ACAT2, ACO2, ACTR1A, ADCY1, ADPRH, ADRA1D, AIFM1, AKAP6, AKAP9, ALX4, ANKLE2, AOC2, AP3B2, AQP6, ATF6, ATP12A, ATP6V1D, BCL9, BMP8A, BOK, BTN2A3P, C21orf91,
C2CD2L, C9orf40, CABP1, CACNA1F, CAPN2, CASQ1, CATR1, CATSPERG, CCDC28A, CD36, CD3E, CDH18, CDKN2D, CDX4, CFAP298, CHMP5, CHRNA4, CHRNB2, CHRNB4, CHST11, CLCA2, CLCNKB, CNGB3, COX17, CROCC,
CRYBA2, CSNK1G1, CT55, CTAGE11P, CTDSP2, CYP7A1, DCK, DDX1, DOC2B, DPEP1, DPY19L1P1, DSCC1, DTX3, EDEM3, EEF1AKMT2, ELMO2, EPB41, ERC2-IT1, ESPL1, ETV2, ETV4, FAAH, FAM184A, FANCE, FEV,
FOXA2, FOXI1, FOXM1, FOXRED2, GABRA2, GABRA3, GCGR, GDF5, GFI1B, GGA2, GIPR, GJA3, GMNN, GOLIM4, GPATCH8, GPR22, GRM8, GSK3B, GTF2H4, GTF3C3, GZMA, H2BC11, H3-4, H3C1, H4C7,
H4C8, HAND2, HCRTR1, HES2, HIPK1, HNRNPAB, HOXA11, HOXB5, HOXD9, HS3ST3B1, HS6ST1, HSPA4, HSPB6, HTR3B, ICOS, IER2, IGF2R, IL17RC, IL1RAPL1, IL3, INTS7, JPH3, JRK, KCNAB3, KCNC2,
KCNQ3, KHK, KIF11, KLHDC2, KLRB1, KRT75, KRT85, L3MBTL1, LAG3, LAMA1, LDB1, LDLR, LINC00260, LINC01565, LOC100130741, LOC440792, LPCAT3, LRIT1, LUC7L2, LZTS1, MACO1, MAGOH, MAP3K10, MAST2, MC3R,
MGAT5, MIP, MLEC, MLLT1, MOBP, MOSPD3, MTHFR, MTNR1B, MTO1, MTR, MUTYH, MVK, MXRA8, NEK1, NEMP1, NEUROD4, NEUROD6, NGRN, NKX2-5, NOL6, NOS2, NPBWR2, NPC1L1, NR6A1, NRDE2,
NSL1, NT5DC3, NTN3, NUP133, NVL, OGA, OPRD1, OR12D2, OR3A2, OSTM1, PAPOLB, PAPPA2, PAQR4, PBX2, PCDHA5, PCDHB11, PCDHGA9, PDIA5, PDLIM4, PDLIM5, PHF24, PHKG1, PHKG2, PHLPP2, PIK3C2G,
PIK3CB, PIK3R2, PIKFYVE, PLA2G3, PLAGL2, PLD1, POM121L2, POMGNT1, PPY, PPY2P, PRKY, PRLR, PRMT8, PSPN, PTBP2, PTGER3, PTTG2, PXN, PYY, QPCTL, RAB27B, RAB35, RAB3D, RAB3GAP1, RAB9BP1,
RAD21L1, RAD54L, RANBP10, RASA3, RBBP6, RBBP9, RBM12B-AS1, RFPL1, RPS3, RRN3, RUNX1, SARS1, SCN2B, SDC1, SEC14L5, SIGLEC8, SIK3, SKIC3, SLC13A4, SLC25A42, SLC35E2B, SLC38A10, SLC39A8, SLC4A10, SLC6A9,
SLIT1, SMIM7, SNHG20, SNRPC, SOX14, SPRED2, SS18, SSTR1, SUV39H2, SYNJ1, TAF7L, TBC1D19, TBCE, TCP10L3, TDP2, TEF, TEX13B, TEX261, TIMELESS, TMED7, TMEM39A, TRAIP, TRBC2, TRIM33, TRIM46,
TRMT13, TRPV4, TSSK1B, TTK, TTR, TUB, UBE2L3, UFSP2, UMPS, URGCP, VASH2, VENTXP1, VPS26C, VPS45, WNT3, XIAP, ZBTB39, ZBTB48, ZFP2, ZFR, ZNF211, ZNF407, ZNF549, ZNF771, ZPR1P1
